Genes Down-Regulated In Expression In HD180i.5 NSCs From HD Patient Vs NSCs From Healthy Controls GSE37517
Mus musculus, Enrichr library HDSigDB Mouse 2021

Study: GSE37517
Set type: gene signatures collected for Huntington's disease research
Resource: https://www.hdinhd.org/

Genes (1718):
Cenpe Arid3b Mgst1 Trim45 Tmem231 Cabyr Tpx2 Zbtb33 Rnf141 Atcay Hyou1 Camta1 Abhd18 Nmu Celf2 Cdyl2 Bend7 Nek2 Zc3h12b Stk33 Cdca8 Pak6 Arsg Ston2 Phospho2
Slc2a4 Adcy2 Ptx3 Podxl2 Plppr1 Clgn Sox3 Pla2g4a Armc10 Oxsr1 Slc2a12 Arrb2 S1pr1 Tet1 Lcorl Lsm5 Gpr143 E2f5 S100a10 Sv2a Cltrn Nars2 Gabra3 Psat1 Paqr6
Epb41l5 Eif4ebp1 Ddx39b Cdca2 Snrpf Tfrc Kcna5 Fam98b Myo5b Hmgb2 Adam17 Mat2b Map3k4 Ubqln1 Dph6 Ppp4r4 Slitrk5 Lrrc49 Stox1 Racgap1 Armcx4 Lyplal1 Trim36 Elovl6 Otud4
Dmxl2 Acp1 Shc3 Brd7 Serac1 Tmc7 Gria2 Sec11c Ccdc85c Alg13 Clybl Fgf13 Mpped2 Ctsl Afdn Usp44 Ntf3 Ccdc88c Golga2 Ddah1 Tbc1d31 Hpf1 Ociad2 Fam47e Kirrel2
Ucp2 Zfand4 Slc44a5 Cmtm5 Ptch2 Efl1 Impa1 Grm2 Pan2 Pecr Vrk1 Prickle1 Rhno1 Hmmr Irx3 Six4 Ascl1 Tcea1 Ttyh1 Ctxn1 Incenp Mmp17 Dmrta1 Zdhhc15 Atp1a2
Zcchc12 Elavl3 Sox11 Ttll9 Crb1 Mir17 Amn1 Ddr1 Hilpda Cpsf2 Asphd2 Trim9 Ccdc125 Syngr3 Slc38a4 Themis2 Nkd1 Sult4a1 Pcbd1 Hsd17b7 Ola1 Cecr2 St6gal2 Higd1a Trak1
Tacc3 Ank3 Slc25a53 Cbs Alpk3 Kif2a Xkr4 Slit1 Castor2 Cep76 Btg2 Hsp90aa1 Ice2 Clip1 Slc6a6 Fam124a Net1 Cfap43 Bard1 Ccser1 Ccp110 Dyrk4 Bckdhb Ccnb3 Slc36a4
Crhr1 Add2 Svip Acbd7 Mir17hg Mgme1 Atp1b2 Ndc1 Mfng Gykl1 Cadps2 Grik5 Snhg16 Glb1l2 Eda2r Sesn1 Phgdh Fam117a Ifi27l2b Odad2 Srrm4 Dtd1 Pstpip2 Spsb4 Nell2
Hsd11b2 Sptbn2 Rasgrp1 Atg4c Abcb4 Igsf9 Dab1 Slc29a2 Dnajc6 Mrpl42 Klhl5 Tarbp1 Prkcq Cntfr Frrs1l Asxl3 Tpk1 Slco5a1 Ndufa7 Sdk1 Tigar Troap Dlg3 Kdm6a Ctnnal1
Tdrkh Alox5 Tmem67 Scaf4 Rln1 Sorcs1 Trim71 Gdpd1 Sec23b Hook1 Dbndd1 Rai14 Maoa Acbd4 Nipa1 Cpsf6 Kctd16 Kcnd2 Cdc7 Strap Rprd1a Ablim1 Atp8a2 Amz2 Mettl21a
Dmrtc1a Scg5 Rnft2 Slc29a4 Ulbp1 Unc13b Alpl Nudt10 Tmem108 Ptpn5 Tlcd4 Pard6b Pcdh7 Emc8 Nuak1 Jade1 Slc12a8 Pak1 Spast Marchf6 Slain1 Slc13a4 Aplp1 Ercc2 Pomgnt2
Ggh Dkk1 Xrcc4 Fign Col4a6 Hspa4l Eif1b Arap2 Vps13c Klhl2 Zmat4 Abcg2 St6galnac3 Rbm38 Ddhd2 Rgmb Tesmin Fdxr Apold1 Pik3c2a Slc12a7 Taf5 Nlrp14 Tktl1 Peli2
Ddx11 B3gat1 Peli1 Meioc Dnajb5 Cebpg Ikzf2 Nup210 Fam131b Phtf1 Pros1 Gria3 Mir218-1 Lclat1 Cpt1c Osbpl1a Pkia Scube1 Gng7 Dock11 Shank3 Tulp3 Aldh6a1 Mcm8 Nat8l
Slc9b2 Fkbp4 Cacna2d2 Cab39l Pfdn2 Ar Mis18a Mir19a Uchl1 Tmem169 Sst Uck2 Adgrv1 Drp2 Dtx4 Efnb2 Ndufc1 Vezt Inpp5d Skida1 Tmem123 Plekha7 Erc2 Dnajc21 Cdkl2
Tubgcp4 Parp11 Pfkp Alk Ifrd1 Rpl39 Ccdc138 Srsf5 Taf4b Nemp1 H3c6 Actn3 Grip1 Ttbk2 Xdh Map3k15 Padi2 Nhsl1 Aox1 Tuft1 Fam81a Paics Ptgs1 Rsf1 Unc13a
Gja4 Smpd3 Naalad2 Ccna2 Ccnb1 Lyn Samd10 Tfcp2 Ppm1h Tubb4a Mettl3 Wrn Mid2 Tubd1 Ric3 Ptges3 Hint3 Slc35f1 Scn8a Dcaf1 Chrna7 Ppp2r1b Lactb2 Nudcd2 Zic3
Rskr Mycl Pde1b Trappc6a Arl4a Cenpf Plekhb2 Pcsk4 Rasa4 Naa15 H4c2 Rab3b Dok6 Glrb Dtna Sfxn5 Zdhhc21 Galnt16 Oard1 Ptbp2 H3c13 Eno3 Fcho1 Aktip Tmeff1
Nedd4l Thoc3 Slc16a1 Kif13b Smoc1 Top2a Stk26 Fancb Wipf3 Haus6 Cd47 Cbr4 Prps1 Rab3ip Tenm3 Rhoh Rlim Kif2c Tgif2 Pitpnc1 Chchd2 Rangap1 Mms22l Bicd1 Ppfia3
Nkd2 Fsd1 Wdhd1 St3gal6 Cadm3 Nlrp2 Ralgps2 Ccn1 Tsga13 Btaf1 Rab29 Mfhas1 Usp25 Fgfbp3 Ppp1r1a Dll3 Gsap Mal2 Gdap1l1 Herc6 Gnpat Hsd17b6 Bsph1 Syt1 Rpp25
Meig1 Plk1 Maml3 Zbtb39 Fam241b Ptgr2 Paqr9 Kdm7a Aplp2 Dbf4 Igf1r Glul Zmynd8 Ccbe1 Cdc14b Neil3 Rnf182 Cript Cnih4 Tspan33 Enpp5 Limch1 Hspd1 F11r Ube2t
Tmod2 Thoc7 Rad21 Phldb2 Slc4a8 Ank1 Anxa9 Klhl7 Insig2 Fam221a Ahcy Nckap5 Wdtc1 Rida Prr11 Nr6a1 Tmem62 Ranbp17 Ccnj Acp6 Unc5cl Cmbl Brinp3 Tnni3k Tubb2a
Nefm Rad51ap1 Rps6ka2 Rps27l Rnf144a Psip1 Smco4 Pgam2 Sdk2 Gpr50 Pik3cb Slc37a1 Dnai3 Ddb2 Phf21b Cenpa Cers4 Cd200 Dot1l Mmd Pttg1 Suv39h2 Gbx2 Lnpk Nudt7
Srgap3 Cse1l Nup107 Morc4 Sacs Epop Bex1 Slc39a10 Fggy Ccdc112 Trdmt1 Prepl Rnd2 Dtnb Fgf8 Tbc1d22b Epb41l3 Hexb Bub1 Piga Eif1ax Pmel Clasp2 Efna4 Rasal2
Gnpda1 Fez1 Lrp2 H2bc18 Nup62cl Mast1 Cacybp Ctnnd2 Cnnm1 Gjc1 Trim2 Mybl1 Tigd2 Sgsm1 Col9a1 Eaf2 Ttll7 Sox1 Irx1 Bmi1 Rbm15 Onecut2 Atf3 Map3k8 Abhd17b
Spata45 Ttk Oxnad1 Lin28b Wasf3 Prkx Tada1 Entpd6 Flvcr1 Pou3f2 Cpsf4 Pcsk5 Rragd Sepsecs Cfap91 Ints2 Nedd9 Pik3r5 Tmem269 Cacnb4 Fbxo22 Cfap263 Cgn Adat2 Serpina5
Il17rb Cenph Muc3a Coch Usp10 Zc4h2 Dcc Fabp7 Ptprm Sesn2 Spa17 Kcnj16 Mob4 Fubp1 Ptpru Phf6 Edil3 Fam227a Uhmk1 Tubb2b Lrrc37 Kif1b Ppil6 Cox7c Rab11fip4
St6gal1 St6galnac5 Cpne7 Gpc2 Fyco1 Lrat Ypel1 Tex15 Ptp4a1 Pgrmc1 Nova1 Ahcyl2 Snx10 Tmem68 Cdca3 Ube2c Slc35g2 Spata13 Nqo2 Bcat1 Rnf138rt1 Pkp2 Jpt1 Tppp3 Epb41
Xpot Tmem74 C1ql4 Ccnb2 Mxi1 Shtn1 Yeats4 Crip3 Fbxo16 Bub3 Grik2 Tom1l1 Trmt44 Ddrgk1 Trim50 Pak3 Spata24 Ust Septin3 Sbk1 Fahd2a Atp6v0a1 Rfc4 Zic2 Ankef1
Mmrn1 Cdk8 Radil Zfhx2 Inava Nae1 Nfasc Parp1 Prkcz Cep152 Cavin4 Wscd1 St18 Kif20b Syt10 Pcbp3 Dzank1 Agpat5 Pclo Cryab Slitrk2 Lpar3 Ide Syde2 Rbpms2
Slc38a1 Erbb4 Polr3k Slc1a6 Phyhip Amph Usp9y Gsr Nusap1 Amigo2 Coro1c Tspan2 Knstrn Hps4 Wdr17 Knop1 Thoc5 Pign Nup37 L1td1 Adamts20 Abce1 Sycp2l Lsmem1 Tubb4b
Gpm6b Slc35f2 Slc35g3 H4c14 Ckap5 Chd7 Cadm4 Klhl32 Pidd1 Ccdc180 H2bc12 Atad5 Glud1 Dner Mgat4a Wnk3 Il17rd Eri2 Tm7sf3 Dynlt2b Myo16 Pnpt1 Slc16a9 Slc45a4 Tmcc3
Rab3c Ephx2 Rfx4 Actr3b Lnx2 Ptprf Nlgn3 Adam23 Dhtkd1 Leprotl1 H2ac4 Pim2 Magi1 Usp2 Stmn4 Rhpn1 Ugt3a2 Nkain3 Slc4a4 Cyfip2 Arhgef26 Rgma Kit Cadm2 Cetn3
Cnnm2 Dcaf17 Parpbp Hsd17b4 Celsr3 Kcnh7 Sat1 Acbd5 H2bc14 Dcun1d2 G2e3 Mrpl39 Tec Zgrf1 Wnk2 Prex1 Nhs Cth Ckap2 Med12l Kcnj8 Rab39b Tubgcp3 Nuak2 Enpp4
Tmem132a Pde7a Pdzd4 Sp4 Abca3 Ush1c Pnp Stx3 Scamp5 Snca Hipk2 Tmem144 Vdac3 Abat Cdkn2aip Aim2 Celsr2 Stpg1 Eme1 Kbtbd8 Pfn2 Ark2c Cfap54 Dtwd2 Abcb7
Tmsb15a Erc1 Laptm4b Vgll3 Faxc Ttpa Fam169a Immp1l Acer2 Nkain2 Sorbs2 Cnfn Pacc1 Vax1 Sfr1 Zic1 Paqr3 Arl4d Igsf1 Csnk2a1 Slc15a4 Xpo7 Rassf7 Prag1 G3bp2
Mcoln2 Fam72a Secisbp2 Galnt14 Lrriq1 Ogfrl1 Cep85 Mex3b Tdp1 Igf2bp1 Stradb Ccnyl1 Lin7a St8sia2 Spon1 Fgd6 Sh3d19 Mchr1 Ccng1 Dek Scml2 Hfm1 Wdr89 Radx Iqcb1
Rimbp2 Dusp16 Apool Tmem65 Oxgr1 Pabpc1 Six2 Arhgap45 Bcr Cenpw Jph1 Dnah6 Ckb Pir H3c15 Spag5 Pigu Mdga1 Fhod3 Atl2 Nup205 Enah Lrig1 Sord Brsk2
Zcrb1 Exph5 Tstd1 Sec61a2 Igfbp2 Actn2 Tspan13 Rfx3 Arid5a Dkkl1 Chml Diaph2 Amer2 Mthfd2l Slc16a10 Ckap2l Nipsnap1 Xpr1 Nfe2l3 Snrnp48 Ubxn2b Ttc19 Ccsap Rnf157 Plekha1
Upf3b Stx16 Wee1 Lta4h Hsdl1 Prlr Arl2 Zbtb16 Scai Sema4d Paxbp1 Hjurp Pcdh15 Whrn Rps26 Chdh Tub Itgb8 Slc39a14 Tm7sf2 Phka1 Mpp7 Nampt Fzd7 Tafa5
Ccdc77 Arhgap11a Slc16a14 Lrrc8b Golph3l Adhfe1 Rab6b Cox18 Cdkn3 Zbtb18 Mreg Hs3st4 Pla2g7 Mad2l1 Dync1li1 Ildr2 Slc6a16 Ano5 Tvp23a Adgrg1 Map3k21 Kyat1 Snn Nuf2 Spag6l
Zc3h6 Jade3 Ap1s3 Tfam Prune2 Sez6l Lingo2 Sgo1 Rrm2 Dpp10 Ddit3 Pawr Aif1l Asns Gal3st3 Rps24 Map7 Mvb12b Slc7a8 Igfbpl1 Scn1a Trim24 Trap1 Katnb1 Mtf2
Doc2a Plekhb1 Wnt5b Fxyd5 Rcor2 Hdc Arl6ip1 Pax6 Lgi1 Rmi1 Anp32e Ctc1 Rnf180 Ankrd45 Itga3 Fzd3 As3mt Ap1s2 Epm2a Tox3 Nlgn1 Pigf Hmgb3 Hspa12a Prkaa2
Slitrk1 Timeless Camkmt Cdhr1 Frmd4b Adam15 Slc19a3 Mnat1 Grin2a Baiap2l1 Popdc1 Rfx2 Nbeal2 Ppp1r16b Mthfd2 Ptchd4 Jun Jph3 Alkal2 Axin2 Nexmif Prkab2 Elovl2 Pgap4 St8sia1
Gpr63 Mapk6 Tmem255a Klhl23 Cpt1b Cacna1b Nhlrc2 Kif16b Bcl7a Pnpla3 Lemd1 Lama1 Lpar4 Dll4 Slc47a1 Me2 Rnd1 Grm3 Cyb5a Cpne8 Ect2 Jarid2 Chrdl1 Sack1d Sgk2
Slc7a3 Cpvl Cdc14a Mlc1 Sipa1l1 Cadm1 Eno4 Gnaz Rab11fip5 Phf10 Pdk3 Sfxn1 Ccdc60 Dnhd1 Nkain1 Hddc3 Kirrel3 Ogdh Dmd Mir106a Actc1 Klhdc8a Tspan18 Klf15 Pax5
Ipo11 Tceal7 Mme Ptprd Dcaf12 Bcat2 Cks2 Magi2 Perp Acaca Plcxd2 Nfil3 Plekha8 Lsm2 Itga7 Mapk15 Chd1l Btg3 Kcna3 Necab2 Plp1 Strbp Rnf125 Cep128 Impa2
Papolb H2bc21 Ccnb1ip1 Lrrc8d Pgm2l1 Apbb2 Cep70 Rpl22l1 Dusp1 Map6 Klf3 Gpr158 Dkc1 Grb10 Depdc1b Sqle Klhl4 Mfsd2a Coq5 Slc35f3 Ldoc1 Ptprn Nup93 Ccdc181 Usp9x
Dppa4 Ttf2 Chac1 Rnf130 Fbxo30 Myo5a Abhd6 Csrp2 Vipr2 Msi2 Kctd1 Paip2b Rbm47 Rtraf Agtpbp1 Usp3 Chrna5 Coq10a Sall4 Galnt13 Hsd17b13 Sp8 Bach2 Tlk1 Rexo5
Lrrn1 Vangl2 Kif14 Nsd2 Zswim6 Trib3 Slc22a23 Mif4gd Chrna3 Cep78 Arpp19 Gdf15 Rab38 Dcp2 H2bc6 Dym Tsen15 Vsig10l Ppp2r2b Reep2 Msi1 Tmem245 Pnma3 Cdk5rap2 Atp6v1b2
Samd12 Carmil3 Gclc Scamp1 Bora Sytl2 Bcl6b Proser1 Chchd6 Fbxo15 Rps6ka3 Txlng H2bc15 Unc79 Dcps Mirlet7i Hs6st2 Pik3ap1 Jam2 Zdhhc2 Klhl26 Gnb5 Plaat1 Icam1 Prc1
Hydin Fermt1 Polr3g Exosc8 Tfdp2 Cntnap3 Rpain Kdm1a Mnd1 Dynll2 Arhgap44 Ogdhl Dnaaf2 Myt1 Kif1a Rfc3 Fam222a Cdc20 Uty Prelid3b Efr3b Grin2b Sh3bgrl2 Pak2 Sntg2
Dars2 Kcnc4 Bbx Ttc23l Gtpbp1 Phyhipl Hs3st3a1 Ncam2 Lix1 Nrcam Kcnj6 Smc3 Tkt Eya1 Rapgef4 Dusp8 Nsun7 Fam53a Fam167a Fgfr4 Zhx2 Rfxap Kbtbd11 Prtg Hmga1
Smn1 Cenpq Ccdc184 Caln1 Cdkn1a Mir20a Kif23 Ezh2 Adamts6 Tmem106c Gas5 Pax3 Snrpn Hs3st3b1 Nbea Sox2 Obi1 Trpm3 Nlk Mettl22 Lipg Ndrg4 Pinlyp Cxxc4 Terf1
Nfe2l2 Ddx25 Fut9 Fig4 Snap25 Xkr6 Knl1 Cnih2 Reep1 Mir99a Ptprz1 Wnt7b Ncan Pim1 Hnf1b Inhbe Rbbp8 Atp1a3 Neurog1 Fgd4 Gsdme Cyyr1 Sall3 Lrch2 Cyrib
Ncapd2 Atic Tmem132b Specc1 Prim1 Dnajc15 Slc1a3 Eef1a2 Bid Acvr2b Aen Stox2 Aurka Ttc13 Tmem47 Zkscan7 Slc19a2 Rdm1 Slc29a1 Ncald Dgke Sms Clcn3 Macroh2a2 Myef2l
Greb1l Eno2 Inpp5j Lyrm1 Galnt17 Adgrb2 Rccd1 Api5 Neu3 Ccdc30 Aass Hmgcs1 Plxnb1 Dlg2 Cfap298 Gpr85 Tle4 Fam216a Asrgl1 Rims3 Osbpl6 Iglon5 Igsf5 Zmat1 Mapk4
Srd5a3 Frem2 Atp6v0e2 Prelid2 Paqr5 Syt11 Tpd52 Zic5 Cox8c Wwc1 Maneal Lonrf3 Irx5 Lig3 Mgarp Pdcd2l Stmn1 Aldh1l2 Frmd5 Grid1 Pcp4 Rrm1 Cdk14 Cspg5 Epdr1
Popdc3 Htatip2 Ppat Ica1 Psmd10 Rad51b Tomm34 Atp6v1g2 Prkcb Hsbp1 Sdc4 Odc1 Gpm6a Mycn Pcolce2 Tigd4 Rab33a Fam234b Ezr Exoc6 Gal3st4 Fdft1 Mccc2 Pdp2 Dlgap5
Pou2f1 Atp8a1 Gatm Arnt2 Agbl5 Sec14l1 Nefl Fgf9 Gca Fam184a Jmy Apoo Haus8 Ccnd2 Rnf8 Fmn2 Csf2ra Slc41a2 Tmem209 Mansc1 Ccdc177 Dapk1 L2hgdh Slc15a2 Fras1
Poli Nfkbiz Gan Chst5 Cdh6 Klrg1 Slc25a4 Sinhcaf Efna3 Rab21 Fbxo21 Ppa1 Cnpy1 Wdr54 Cyp2u1 Kif20a Abl2 Me1 Tmed8 Chac2 Cenpv Dpysl5 Mettl4 Ccn2 Osgepl1
Vamp8 Itgb3bp Spdl1 Nxpe3 Cdk1 Sod2 Nadk2 Crym Fjx1 Atp1a1 Amotl2 Trmt2b Pccb Prkag2 Akr1a1 L3mbtl1 Rcn2 Ptar1 Gria1 Ggct Foxp4 Gkap1 Morn4 Aurkb Smarcd1
Neto1 Cds1 Vxn Cacng7 Pygo1 Gcnt2 Fxr1 Ano2 Ddah2 Cldn12 Angel1 Cxadr Gpr17 Pole2 Txnrd1 Cep55 Agpat4 Cdc42se2 Mims2 Gldc Elmo1 Guca1a Plk4 Timcc Kcnn1
Khdrbs3 Tbx22 Kif5a Wfdc2 Cpd Kcnj2 Trmt9b Neto2 Epb41l4b Plekhh1 Rab3a Aldh7a1 Casq1 Cdh12 Nap1l3 Fastkd1 Prom1 Plekhg1 Ina Lonrf1 Asah1 Tagln3 Cachd1 Kcnk5 Foxn4
Cnksr2 Gnal Astn1 Fn3k Meis3 Fancf St8sia3 Tagln Adk Dbp Plaur Cd74 Atpaf1 Lratd2 Ube2s Nos1ap Fam181b Rnf122 Nfyb Klhl13 Pls1 Kcnj4 Cdh20 Fbln7 Ssx2ip
Gstcd Stk38l Rad18 Chkb Myo5c Zswim5 Cnn1 Snhg20 Ngef Ptpn4 Syt4 Tnfrsf10b Efhd1 Dipk1a Hsd17b14 Jakmip2 Pcgf5 Cit Rnf26 Kpna2 Mttp Clic6 Ctps2 B3gnt5 Vps13a
Sfrp2 Ccndbp1 Asic1 Rheb Prkcg Mid1 Tsc22d1 Myo3a Nceh1 Slc25a33 Stau2 Calca B3galnt2 Lox Ttc9 Bri3bp Dpy19l2 Pla2g3 Map3k9 Tmem97 Tmem164 Dock4 Sh3rf2 Nt5m Irx2
Sh3bgr Bub1b Mlf1 Ephb1 Osbpl3 Kif27 Sass6 Ak7 Tent5b Adam22 Pllp Lsm4 Fabp6 Hint1 Cap2 Larp4 Taf1d Cemip2 Unc119b Veph1 Gfpt2 Aspm Srpk1 Birc5 Irak1bp1
Gcsh Cep43 Slc6a11 Sall2 Mn1 Macir Ccdc136 Plcl2 Ccdc150 Ezhip Ak3 Nox4 Galnt12 Diras2 Zbtb21 Pls3 Mettl5 Stac Bace2 Tlcd5 H2ac13 Kif21a Cpsf3 Adgrb3 Frmpd3
Tifa Ppm1e Slit2 Mir34a Ppp2r3a Snurf Map2k1 Retreg1 Trpc4 Iftap Slc5a12 Lmtk2 Stx1b Lmo3 Ldah Cacng4 Camk2n1 Wbp2nl
